Silenced gene: ZNF620
Species: Homo sapiens
Database: CM4AI KOLF21J CRISPRi Gene Perturbation Atlas, Harmonizome

Up-regulated genes (195):
CLCN7 HS3ST6 SLC36A2 OR3A1 BMP5 TMPRSS7 GJA3 GBA3 CLDN23 FAM110D CD93 GRIN1 TMPRSS11A CD68 BIRC5 PCDHGA12 DNAAF6 OCSTAMP CEBPA ARNT2 IL10RA TTC12 CAMK2B BMP2K SHISA8
YPEL5 PEAK3 DNASE1L2 TMEM88 EFCAB9 AGR2 ADAM7 METTL2B CREG2 OR56B2 TXNDC8 TACSTD2 BLNK RXFP2 CCDC116 TMEM119 LRRN4CL FIBIN ENPP6 OR4M2 LPAR5 EBI3 AMIGO1 CD19 P2RY10
FRK TSKS SRCIN1 CERS2 TAS2R3 CACNG1 TEX35 DHH KNCN DMBX1 EPX NR1H4 FAM20C TTC9B TESPA1 SYCP1 LOXL4 NPIPB9 CASP4 MYOM2 ACSM4 SHE HAMP SLC39A12 S100Z
TMOD4 C7orf57 HCRT C11orf86 EXD1 S1PR3 ATP6V0A2 CTRB1 AKIRIN1 GET4 MORN5 SLC22A8 SLC26A9 PLEKHM2 FAM43B MCOLN3 BSND MYNN PCDHB1 RFX1 SF3B6 CIMIP2C ACE ENTPD3 PALMD
CMTM2 C10orf120 SPATA22 CCDC38 NKX2-4 TATDN1 VIPAS39 SPEF1 KYAT1 NFATC2IP ATP13A5 PCDHGA2 DNAJC5G GP1BB SAC3D1 CHRM1 BCO1 SDR16C5 SPINK14 CFAP97D1 CRYBB3 SLCO2B1 IQCC PAX3 CD177
GPRC5D CLEC6A FFAR4 FRMPD1 GGTA1 LOC124906010 CEACAM21 CLEC18C H2BK1 LTK ARSH ERAS AOC1 CENPN RNF139 KLHL1 POLE2 TFEB LY6G6C THBD IL19 PIRT TP53I13 PXN RARB
AMBP WNT8B TMEM273 PARP3 GNAT3 GLYR1 SENP5 DSG1 CSNK2A2IP ISLR2 OSBP2 SNAI2 AGER BLOC1S3 ACVRL1 LRRTM1 GREM1 INSRR CIB3 LRRIQ3 VNN2 ZBTB20 ISLR TMEM79 SLC16A11
MBLAC1 CELF3 ECEL1 KRTAP5-5 PLAAT4 C1QTNF9 ST8SIA4 ID3 TPTE2 CERKL UCP1 FFAR2 PCDHB11 SSTR5 COXFA4L3 CD300LF TAL2 CAMK1G TGM4 ZNF396
